Organism: Homo sapiens
Source: Harmonizome dataset Carcinogenome Chemical Perturbation Carcinogenicity Signatures
Set type: small molecule perturbation
Association: gene-small molecule perturbation associations by differential expression of gene following small molecule perturbation
Measurement: gene expression by L1000 assay

Increased expression (3):
- LGMN (legumain)
- COLGALT2 (collagen beta(1-O)galactosyltransferase 2)
- TMEM109 (transmembrane protein 109)

Decreased expression (8):
DUSP6, LYPLA1, CCNB1, STAT1, S100P, LAP3, CXCL9, CTSD

Gene set: CRCGN015_HEPG2_48H:N06
naphthalene 11.03 um perturbation at 48 h in HEPG2 (Carcinogenome)
